Gene list: BRD-A63583287_-666_HT29_6.0_h_10.0_um
Species: Homo sapiens
Database: Harmonizome dataset LINCS L1000 CMAP Signatures of Differentially Expressed Genes for Small Molecules
Set type: small molecule perturbation
Association: gene-small molecule associations by differential expression of gene following small molecule perturbation
Measurement: gene expression by L1000 assay

Increased expression (37):
1060P11.3 ADM AKR1C1 ATF3 BAG3 CADM1 CD163 CDKN1A CHST15 CSRP2 DNAJB1 DNAJB4 EIF5A FOSL1 GAGE3 GCLM HMOX1 HSPA1A HSPA6 HSPH1 IER5 IFI27 IFI6 JUN MME
MT1F MT1M MT1X NQO1 NXF1 SERPINB2 SLC30A1 SLC5A3 STC2 SULT1A1 TXNRD1 UCHL1

Decreased expression (19):
ALDH1A1, AQP3, BMP4, CTSH, ENPP2, GALNT3, HES1, HOPX, HPGD, MGP, NUDT4, PLK1, PPARG, RGS2, SERPINB5, TESC, TGM2, TIPARP, TSPAN8
